# GLYATL1

Organism: Homo sapiens
Source: CM4AI KOLF21J CRISPRi Gene Perturbation Atlas, Harmonizome

Up-regulated genes (226):
CASP4 NYAP2 STOML3 PROP1 PTH2 HUS1B TBCB NKPD1 CELA1 KAZALD1 COL26A1 HLA-DQA2 ART1 DRGX SLITRK1 FGFBP1 HAPLN1 MSH4 STING1 SERPINB10 GARIN6 NUTM2A SLC25A41 OR9H1 CLYBL
CCDC187 DLX3 NEURL4 GPR55 TEKT1 LITAFD FRK TRA2A AGXT2 LAX1 ABCA9 ARR3 GRIA2 HRH4 ABCA6 MFAP5 NRBP1 PRSS50 FOLR1 TRIM55 DCST2 GLIPR1L2 TMEM190 NAIP OLIG2
DGAT2L6 UNC45B ZBTB39 DAO CXorf58 B4GALNT3 GBP3 NUGGC PRSS36 ASGR2 ANKRD26 AURKB ABHD4 LUM CDH22 RHAG CXCL13 MPIG6B RIPK4 TMEM176B RGPD3 TFE3 TNFRSF13B HBZ ZNF441
DBH CCER2 PPIAL4G CLEC18B TMUB1 MYOM3 NOTCH2NLB AKAP11 CAPSL FAM177B GRM2 TUBA3D POLL OR2J3 DCC MED28 CD160 HTR2A WNT9B C9orf50 UQCRC1 WFDC13 NT5C1A ADGRF1 NHERF4
TFPI ATG101 OR52H1 SYT15 CELA3B GRIN1 NCKAP1L CPLX3 AMDHD1 CD86 SPO11 TMEM151A UCN SLC6A18 TBX21 KCNA1 ALB NDST4 ITGB2 GAD2 UNC13C NT5C2 LTB STAG2 LGI1
SRD5A2 TRIM8 STXBP3 CDH6 CCDC166 NUPR1 TRIM42 EDN2 LAIR1 PLN PTP4A1 AGAP6 ADIPOQ TBX20 GBP6 BTNL2 PDE4C SOAT2 MMP10 ST6GALNAC1 OASL HLF CATSPERE TGM6 FAM25A
CFAP276 EDDM3A TMTC4 SAA4 KLK3 ZBTB16 IBA57 CLCA2 THSD1 OR52N1 SCGB1A1 TAF9B WFDC11 ATP13A5 SOX14 CNTN6 CHI3L2 CA7 MAGEB3 GRXCR1 TRIM59 MTX1 EPGN PSME4 DIAPH2
DRD5 CCN6 UBE2L5 SIX2 SLC5A1 VWA3B LYVE1 ADGRE2 POU3F2 TLR4 TMEM191B ERMN CD14 RHBDD3 IGF2 PMP2 NFILZ DALRD3 SIGLEC9 KHDC1L PADI6 IL2RA ART4 OR51L1 CETP
KCNK4 AKAP17A THY1 WDR59 ANKRD33 FN3KRP PREPL CD300LG SMIM35 C9orf152 ADA DNASE1L2 HNF1A IZUMO3 MSRB3 RAB2B KL S100G CCDC17 SPAAR FUT6 CCNE2 CPA2 TCF7L1 PDE6C
GPR26
